# MRGPRF

Organism: Homo sapiens
Source: CM4AI KOLF21J CRISPRi Gene Perturbation Atlas, Harmonizome

Up-regulated genes (223):
AVPR1A, TPTE, DPY19L4, FOXR1, CENPH, EDN3, S100A14, PCDHGA3, MIOX, AHSG, H4C12, CTNNAL1, ZNF726, IGIP, RPS13, ASGR2, SELL, ARMCX1, ROPN1B, DYTN, OR2A1, FBXO47, RAET1G, OR6N1, MYEOV,
TPT1, IL19, U2AF1L4, POLR1D, ANXA1, SPMIP11, RPS27A, POTEI, C1orf87, EBF2, PAX7, RBM12, GGN, PRSS33, GSTT2, SPEF1, TBC1D10C, RNF148, MORN2, TAF9B, GPR12, ATP5IF1, MYH15, PNMA6F, OR51I2,
OLFM4, NDUFS2, ARGFX, POLB, C2orf80, RIPPLY2, H3C14, PSMD12, PHOSPHO1, MS4A12, NYX, DOK7, CCDC138, SAA4, UGT2B15, RPS3, SPATA31G1, CCAR1, TMEM214, CHD9NB, MT1HL1, HLA-DQB2, ITGB2, OR1C1, WDR64,
RPS23, SYCP2, FGD2, RAB7B, MUC16, CTAG2, SP7, C1orf105, KCNK2, LCP2, MINK1, LY6H, FAM151A, CLCF1, S100Z, TBATA, SCG2, DMRTB1, SLC1A3, RPS10, CCDC9B, LRRC38, RGS11, GAPDHS, TDRD1,
SDR9C7, SIGLECL1, ID2, C1QTNF1, ITGAM, OR56A4, LRRC73, IRAG2, HSD3B7, DVL1, GARIN1A, B4GALT1, LAMTOR4, EIF1B, SLC16A6, TUBA3E, PRR20G, MIP, SETSIP, PTGS2, FBXL8, KCTD21, CHST3, MS4A14, SLC25A23,
TMEM132C, CIMIP2B, ACER3, STK35, BHLHA9, GPR62, RIC8A, MLF1, OLAH, MAGEA10, U2AF1, CEMP1, NLRP4, ADAT3, SPCS1, ITGAD, DRC7, CHRNA6, BOLA1, CFAP107, PLPP4, TEAD2, CCDC112, CCNG1, LRRC63,
LIPJ, LCN15, OR2AT4, TMCO4, MOCOS, PMS1, AWAT1, CCNI2, ALKBH3, RFX2, LRRC56, CTSW, RPS4X, NUP35, PPP1R14C, CNNM3, DDB2, SOST, ABCA7, FCRLA, FAM81B, SSMEM1, BRMS1L, FBXO40, TRIM61,
HDAC7, KLHL35, ZNF460, ASB9, IGFL3, TCEA3, MEPE, SMPD4, KL, SLAMF8, CDHR5, POU4F1, CLNK, MUCL3, ANKRD55, COPG1, NXPE1, NRAP, GPAT3, LYLDT1, LINGO3, INO80E, FCER1G, RTL5, CXCR2,
GRXCR2, IGF2, ABCA10, LGR5, RHAG, C5orf47, TPRG1, RNF39, GIP, AMIGO1, GSC2, RPS7, C11orf91, GAD1, CRYBB3, NPAP1, PLEKHG5, GPX6, ARHGAP40, PDE1B, LOC124906892, FOSB, TMEM40
